Gene list: PKN3
Species: Homo sapiens
Database: Harmonizome dataset LINCS L1000 CMAP CRISPR Knockout Consensus Signatures
Description: protein kinase N3.  (NCBI Entrez Gene Database, 29941)
Link: https://ncbi.nlm.nih.gov/gene/29941
Set type: gene perturbation
Association: gene-gene associations by differential expression of gene A following perturbation of gene B
Measurement: gene expression by L1000 assay

Increased expression (250):
TRIB2, TUBB2A, BAMBI, TSPAN8, H1-2, AKR1B10, MEN1, FCGBP, NRCAM, EEF1A2, CRYAB, PHLDA2, DCHS1, RCAN1, ADH1B, PNMA2, PLP1, GJA1, ABCA8, SST, H2BC12, ATF3, SERPINA3, ENO2, RGS4,
S100B, CD58, POSTN, COLEC12, GABRP, MUC5B, KCNN4, RHOC, CHI3L1, NQO1, MIA, PHLDA1, SPON1, COG7, ID4, ERAP2, SORBS1, DDX11, CEACAM1, HPGD, F2RL1, CD59, TPM4, CP, LGALS4,
TUBB2B, ADM, IGFBP6, ABCG2, LYPD1, MYRF, OPHN1, DDX42, SOX10, PIN1, ATF4, SCGB2A1, DMTF1, TMEM14A, AP1S2, PCSK1N, GSDMB, FMO2, IER2, GCNT3, CASP1, GDPD5, TARBP1, H2BC5, TMC5,
PPP1R15A, ETFB, GPR88, IFI27, CD69, SERPINB1, H2AC6, ENAH, MDK, CYP3A5, LCP1, CXCL5, PTPN7, MUC16, HTR2B, GATA6, PSMB9, PEG3, CHST2, IVNS1ABP, PMP2, NDRG4, RHOBTB3, ZW10, VPS37B,
LGALS9, BEX1, YTHDF1, TNFRSF12A, CFI, AKAP12, F3, CORO1A, SLC5A6, SRC, PDGFRA, DOK5, PLA2G2A, TIMP4, BBOX1, TIMP3, SNHG14, EMP1, SLC4A4, PI3, CXCL3, MVP, SERPINB9, CX3CR1, SERPINA5,
KRT19, SGCE, ASRGL1, SINHCAF, CERT1, KLK10, DUSP5, APOA2, IL2RG, TCTN2, JUNB, SATB2, DCUN1D4, SULT1C2, BTG3, CASP10, EDN1, UBE2S, CCN2, GRWD1, SLAMF7, SRPX2, MAFF, BTNL8, LCN2,
SPRY2, NAMPT, NR1H2, H1-10, YWHAZ, HSD11B2, ID3, ACTG2, TMEM164, MAL, DAPK1, UGT2B17, RARRES1, NPIPB3, TNFAIP2, ADA, RAB11FIP1, ADAMTS5, APOB, TMEM160, EPAS1, PIPOX, POLR3G, RHOA, CYCS,
C3, PADI2, DERA, HNMT, KLK11, IER3, LCP2, PLAT, UBE2L6, SPRY1, LAMA4, KHDRBS3, RPL10, PRUNE2, AK4, GAP43, PDE4DIP, COG2, IRF1, PCK1, MRPS16, COMMD3, PHACTR1, GLO1, TAF10,
ODC1, APOA1, DEPP1, KLF4, BATF3, SEMA3B, IFRD1, EIF5A, SNX17, AKAP9, SCRG1, S100A10, SORT1, ADGRE1, ARPC1A, ACTA1, MZB1, KCNAB2, SLC26A2, SCN3A, SMCO4, RCBTB2, SERPINB8, AZGP1, PTPRZ1,
ALOX5AP, LIF, ELF3, POP5, ANXA2P2, TNNT1, PODXL, BCL2A1, CST1, EGR3, RIN2, ARHGAP12, PDLIM3, FAIM2, GPX3, CTNNB1, HAS2, CD48, ETHE1, GMFB, FGB, VSNL1, SCD5, DPYSL2, P2RX4

Decreased expression (250):
GNAS, LSM5, TXNDC9, SORL1, FBN2, PTK2, CYP2B6, RAD23B, PCNA, CCL19, TGFBI, PIP, IL7R, PDGFC, AQP3, S100A2, SLCO3A1, LRIG1, LRRFIP1, SEC62, CCP110, TACSTD2, TIMP1, ALOX5, LYZ,
EGFL6, CCL18, NBPF10, ZBTB18, NTRK2, KRT18, SLC38A1, TP63, TMEM204, FGFR2, EIF5B, HSPA1A, FAM13A, POMZP3, ABAT, F13A1, KRT5, DDAH1, NFIB, DACH1, GNG11, LIMCH1, KCNJ15, SLC31A2, COBLL1,
PCLAF, PCP4, PDE10A, NIBAN1, AQP1, TNFSF13B, FGFR3, SKP2, PDCD4, CACNA2D2, CD93, CYP4B1, MT1F, SLC7A8, CCL21, CHN1, GLS2, HYOU1, RPS17, NELL2, REV1, TNS1, SEMA3C, SH3YL1, SC5D,
GREM1, PPP3CA, MPO, BRD4, ERG, S100A11, SIAH2, NMU, NDNF, TMT1A, CAMKK2, PCDH17, DCPH1, KRT17, MET, SORD, HGSNAT, CDK17, TBC1D9, CRTC3, HOXC6, LY75, AFG2B, UCP2, BID,
NETO2, FZD10, SMC2, PCCB, NAT1, CLDN1, FARP1, FGFR1, BGN, TFF3, TRPS1, SLC24A3, PLP2, FANCI, NR2F2, WWC3, RETREG2, CXCL14, ELAPOR1, MBNL1, ZCCHC14, ADIRF, UBQLN2, SCGB1A1, BANK1,
MAP7, TMEM131, HOXC10, ACVR1, TSPYL5, PTGS2, TRIM8, RDH11, PRPF4, THBD, TBL1X, GOLM1, ADRA2A, TYMS, SLBP, NUAK1, ESR1, OLFM4, DOCK9, AGL, CEP170, PHF20, MAN2A1, HEATR1, TSPYL1,
AKAP8, RFX5, MAML1, BRD2, CKAP2, PSD3, CPA3, ACSL1, CPB1, XYLT1, NEMP1, GATA2, STK39, HELLS, LOXL1, TYROBP, SERPINA1, TRIP13, HOOK1, INPP5A, DEGS1, NBL1, LAMA5, LPGAT1, HAUS3,
TMEM45A, HCRT, PHACTR2, CFD, ELK3, SIM2, ATP5F1E, LOC283683, SEPTIN10, FUCA1, SLC30A1, TCF4, UTP14A, TAP1, VWF, MAD2L1, NUDT9, PLTP, MECOM, TPBG, OLFM1, ATP5ME, PCSK6, SFRP1, ADGRF5,
IL6ST, TACC3, PRKACB, SERPINB7, CCL13, RASA4, GRK5, FKBP10, STX4, LRP5, CSF3R, PPARG, PTPN13, PLSCR3, ERLIN1, ZNF532, FBXO21, PFDN4, REPS2, CNNM3, MKNK2, PAN2, APLP2, PDE8A, F5,
GALNT3, RPS27L, CDS1, GPR87, COL1A1, SQLE, RABEP2, ANKS1A, GLB1L2, COXFA4, USP1, CYP2A6, MAN2B2, GCA, DSC2, KCNS3, ZNF623, RBL2, MS4A3, GPSM2, GGH, ARG2, PF4, NOTCH2, THOC2
